# ASPHD2

Organism: Homo sapiens
Source: Harmonizome dataset LINCS L1000 CMAP CRISPR Knockout Consensus Signatures
Set type: gene perturbation
Association: gene-gene associations by differential expression of gene A following perturbation of gene B
Measurement: gene expression by L1000 assay

aspartate beta-hydroxylase domain containing 2 (NCBI Entrez Gene Database, 57168)

Increased expression (250):
MAP7 CXCL14 TIMM22 PLK1 HS2ST1 HTRA1 CA12 CGA WASHC4 PAN2 F2RL1 CRIP1 ZNF395 PITX3 PODXL TDO2 IRX5 LGALS4 IFI6 QPRT RNPS1 DNAJC12 BPHL GALNT1 SNRPG
VNN1 SLC39A8 SH3YL1 RGS4 TFF1 CA2 PLAAT3 CNR1 DLK1 DHRS2 ITPRID2 HSD11B2 SPINK2 MARCKS GALNT6 LSM5 CCT8 OXA1L FST NSA2 LRP2 LAMP5 SLC3A1 MRPS30 SWAP70
RPS14P3 RPL36 SLC17A3 COX5A EPB41L4B COL10A1 KLK5 SCGB2A1 ACKR3 PBLD TSPAN3 AUTS2 UGT2B28 DIRAS3 ZIC1 QDPR GPR88 GJA1 FABP1 COL9A3 SCAND1 SCRG1 EVI2A ESR1 EPYC
GFAP SLIRP KCNJ15 PDZK1 GLDC LYPLA1 CYBA CTSV ADM HAL KARS1 SLC27A2 SEC11A CYTL1 RAPGEF5 PPBP BBX GPM6A CDH17 BSPRY A1CF PMP2 SCGB2A2 SORBS3 MAST4
NFU1 GNG5 MRPL39 MGAM SAP30 ARSL BBOX1 HSDL2 NOX1 U2AF1 MYO6 RRS1 ASCL1 PSMD10 VIL1 AUP1 FCGBP SNRPF ABAT BTK ICAM2 TFF3 PELI1 LYL1 PLOD2
IQGAP2 CPS1 CLDN3 SSR3 APLP1 ARL6IP1 BAALC MRPS16 AK4 AGT GATM MOBP TNFRSF10B KCNE4 FASTKD1 ALDOA CLTB PRG2 DSG1 EIF3H SNHG32 KRT10 RPS27L PCK1 CA6
PPT1 CXCL3 EIF5A SLC2A5 SRPRB NPR3 PEG3 MRPL18 PROM1 BMX DPP4 MUC2 NDUFB1 NOSIP FAM162A AOC1 HSPB1 PPA1 GPRC5B LRRC15 LOXL2 BICD1 NOLC1 TOB1 CAPN15
HAVCR1 UGT2B15 KHDRBS3 PDCD4 PRSS8 PLIN2 KRT20 GMFG NOL3 PNMA2 ZNF91 PJA2 PPP1R14B PRB1 MRPL23 NVL COL11A1 CHPT1 CERS6 EPPK1 ADD3 PLPBP NDFIP1 DACH1 ISG15
ALDH6A1 GPC5 CCDC93 PKP2 UGT2A3 NUP93 PIGP SERPINB2 CDX1 MFAP2 GPR37 MTUS1 RPA3 STAP2 TNFRSF12A BRD2 UGT2B17 LRRC17 ELP4 EFHD1 DUSP8 DHFR ETNPPL GBA3 NRIP3
DARS1 COMP KLK7 SATB2 WT1 UBE2NL ZG16 LAGE3 PRPF4 SRM PSMB10 RPP40 SPINK4 COLEC11 PDLIM1 OLFML2A KLF6 SLC5A6 TNNT1 CHIC2 DKK4 CAB39 CDSN CHRNA9 TCTN2

Decreased expression (249):
FIS1, TGM2, MMP7, CHRDL1, SFRP1, CXCL13, XPO7, TNS1, CCL19, ADH1B, AKR1C2, FHL1, CSTA, A2M, MSMB, FBLN1, KRT15, G0S2, SEMA3C, AKR1B10, CP, AKR1C1, FABP4, GCLC, ID1,
PTGS2, TIMM17B, C3, ASNS, CYP1B1, PRF1, NIBAN1, JCHAIN, ARG2, C1S, IGFBP5, OLFM4, NELL2, KRT13, CYP4B1, AKR1C3, LTF, GZMA, IFI16, KRT19, DENND1B, PTN, ALDH3A1, FGF13, MAGED1,
SERPINF1, HLA-DPA1, PLCB1, C1R, CAV1, S100P, PGD, GABARAPL1, TIMP1, KRT17, DUSP5, SCGB1A1, GCLM, EIF1AY, TIMP3, PTGIS, COL14A1, SSPN, LOXL1, FGL2, ALDH1A1, MET, PALLD, CD38, ACKR1,
GZMB, VAMP1, WNT5A, IGF1, MME, ID4, COL6A3, ENPP2, MAGEA3, TRIB2, IL2RB, IDO1, DES, NKG7, AMIGO2, SERPINB9, DEPP1, TPM2, ASAP1, TGFBI, CEP15, FXYD3, LY6D, MYH11, S100A2,
TP63, SPON2, SLIT2, CCL4, PRDX2, CAV2, LTB, KRT6A, PLN, AOC3, GZMK, OGN, COL15A1, MUC5B, ADIRF, HLA-DQA1, WDR45, ACP3, TSPYL5, PRKCB, PRELP, TACSTD2, ADAMTS1, FAXDC2, IL1RN,
EGR2, UCHL1, PPM1A, RTN1, IL6, TFPI2, GPNMB, TNFAIP8, GZMH, PGGHG, TNFAIP2, PTK2, SORBS2, RAB38, TNFSF10, NR0B1, ADO, KANK2, XCL1, GMPR, SLAMF7, MLF2, PAGE4, PEA15, PKD2,
KDM5D, KYNU, FN1, AKAP12, PIM2, G6PD, MAGEA4, RARRES2, CTSK, GEM, LMOD1, CMAS, STEAP3, RFC5, BIRC3, GIMAP4, MARCHF8, FEZ1, PKP1, NAMPT, GPX3, PLEKHA5, LCK, CCN3, PTPRM,
CXCL9, GSPT2, JAG1, TMCC2, LAMB3, KAT2B, GABBR1, SELENBP1, KRT5, NCAPD3, CCR2, CFD, AIM2, AKR1B1, C4BPA, S100A8, SLC6A14, CDC42EP3, GABRP, TRRAP, GPR87, NEFH, IL27RA, MXRA5, FECH,
DHCR24, CNTNAP2, CSRP3, MDK, MFAP4, LHFPL6, GYG2, NPY1R, PLPP1, ENO2, TCAP, SLC24A3, KLK2, DESI1, CHI3L1, C7, LUM, SERPINB3, EEF1A2, CLEC4A, SLPI, IFNG, NPTN, PRKAR2B, CCL2,
PDE4A, CD2, PBX1, ITIH5, ADGRL2, LDOC1, COL4A5, KLRB1, QPCT, ST6GAL1, COPS7A, BIRC7, PSCA, NBEA, WFDC2, NPEPL1, ARNT2, HCRT, DMTN, RBM3, LGR5, LPAR6, STOM, ANXA5

Link: https://ncbi.nlm.nih.gov/gene/57168
